Gene list: Palonosetron
Species: Homo sapiens
Database: Enrichr library Proteomics Drug Atlas 2023
Set type: proteins whose abundance changes after treatment with a compound
Resource: https://www.nature.com/articles/s41587-022-01539-0

Up-regulated or higher (146):
NADK, B4GALT1, TPPP, BACH1, CYB5D2, CDKN1A, COQ2, NTN1, ZRANB1, ZNF275, TRIB3, VPS37C, ADAR, ZNF777, POLH, CACNB3, HYLS1, KMT5B, TMEM9, HELB, CENPT, ANKRD36C, RALGAPB, ZXDC, SLC67A1,
TBX3, SGO1, CCNI, ZNF136, COPRS, TULP4, CTNND2, KANK3, FBXW8, ADCY9, GAS2L3, NFE2L3, ZNF823, PHLDA3, ZNF444, ADGRG6, JAG1, NME6, EHF, MSH5, FBXO31, MPZL2, LTBP1, MTERF1, ZDHHC8,
ZNF724, SLC39A11, KLF5, TMTC2, JDP2, NFYA, DUSP6, TNFAIP1, SAMD1, SEL1L3, KAT5, PPP1R12C, TSPAN3, DHRS2, TBC1D22B, GPD1, NR4A2, CFAP410, RUSC2, AUNIP, COA6, DOCK4, ZNF410, GATD1, GREB1,
ZSWIM9, SIPA1L2, ZCCHC14, DUSP7, ADIRF, TNS4, GALNT18, DUSP14, PRRC2B, EIF4EBP2, FAM161A, ZBTB45, NR4A1, PIMREG, SAT2, PPCDC, CISD3, CDKAL1, KRIT1, ARL13B, ZNF600, USP42, TMEM68, KLHL29, CIC,
LYRM1, IQGAP2, CREB3L2, WEE1, LRRC8B, CC2D2A, RIOX1, MAP1A, CCDC158, AXIN1, PRRC2A, ADAM19, GLI2, KIAA0513, CCDC9B, ITGB1BP1, THBS2, ZNF175, ARMC7, POLR1D, LZTS1, ZNF888, SERAC1, NR1D2, SYN1,
HSBP1, SULF2, IQCB1, RNF130, H3C1, AMZ2, SMO, SLF1, ONECUT3, TTC14, FAN1, SH2D3A, ABCB1, PRIMPOL, DESI2, MAP3K11, CPPED1, SARDH, MPV17L2, TP53, PEG10

Down-regulated or lower (139):
ABCC3 ACSL6 ACTBL2 ADGRG1 AKAP6 ALG10B AP5B1 ATXN7L3 BEND7 CCND3 CCNQ CDH3 CENPH CLN5 CLSTN3 CNTROB COL14A1 COL17A1 CSNK1G3 CTSA CYP51A1 DDR1 DIPK1A DIXDC1 DNAH14
DNLZ DUSP5 EMC10 EMP3 ESAM FBXL8 FEM1A FGFBP1 FOSL1 FURIN GATC GIGYF1 GLT8D1 GPRC5A HEMK1 HIVEP2 HLA-A HLA-B HLA-C HMGCR HMGCS1 HMGXB3 HMOX1 HYKK ID1
IFRD1 IGFBP6 KCNAB2 KHK KIRREL1 KPNA2 LGALS3BP LIPA MAPKBP1 MBNL2 MELTF MIGA2 MMP14 MRFAP1 MRPL13 MRPL15 MRPL30 MRPL32 MRPL34 MRPL37 MRPL44 MRPL45 MRPL51 MRPL52 MRPL57
MRPL58 MRPS18A MSMO1 NAAA NCOA1 NDRG2 NLGN2 NOVA2 NQO1 PHPT1 PIP PLAU PLAUR PPP1R11 PPP1R13B PPT1 PRSS8 PRUNE2 PTBP1 RABEP2 RARG RASSF3 RBAK RHOF RNF170
RPAIN RSPRY1 SDC4 SDF2 SEC61A2 SERPINH1 SGCB SH3BP5L SIVA1 SLC11A2 SLC20A1 SLC29A1 SLC29A2 SLC7A11 SMG9 SPATA7 STARD3NL SUPT3H TACSTD2 TAF9B TANC2 TEP1 TMBIM6 TMEM192 TMEM43
TMEM62 TNFRSF12A TNFRSF21 TRIB1 TRIM62 TRMT2B UBE4B UGCG USP53 YIF1A ZC3H12C ZDHHC21 ZNF511 ZNF77
